Organism: Homo sapiens
Source: Harmonizome dataset LINCS L1000 CMAP Signatures of Differentially Expressed Genes for Small Molecules
Set type: small molecule perturbation
Association: gene-small molecule associations by differential expression of gene following small molecule perturbation
Measurement: gene expression by L1000 assay

Increased expression (122):
- SVIL (supervillin)
- BUB1B (BUB1 mitotic checkpoint serine/threonine kinase B)
- LOC100505650
- RGS5 (regulator of G protein signaling 5)
- UBE2J1 (ubiquitin conjugating enzyme E2 J1)
- CELSR1 (cadherin EGF LAG seven-pass G-type receptor 1)
- PLCL1 (phospholipase C like 1 (inactive))
- LAMA4 (laminin subunit alpha 4)
- TMEM158 (transmembrane protein 158)
- MSMB (microseminoprotein beta)
- CAV1 (caveolin 1)
- MNDA (myeloid cell nuclear differentiation antigen)
- FZD6 (frizzled class receptor 6)
- PERP (p53 apoptosis effector related to PMP22)
- POU2AF1 (POU class 2 homeobox associating factor 1)
- SULF1 (sulfatase 1)
- NEFH (neurofilament heavy chain)
- SH3BGRL (SH3 domain binding glutamate rich protein like)
- TGFA (transforming growth factor alpha)
- CDH1 (cadherin 1)
- JUN (Jun proto-oncogene, AP-1 transcription factor subunit)
- 1060P11.3
- DPP4 (dipeptidyl peptidase 4)
- RCBTB2 (RCC1 and BTB domain containing protein 2)
- DEGS1 (delta 4-desaturase, sphingolipid 1)
- IFI16 (interferon gamma inducible protein 16)
- KCNJ16 (potassium inwardly rectifying channel subfamily J member 16)
- MAOA (monoamine oxidase A)
- ARMCX1 (armadillo repeat containing X-linked 1)
- TSPAN7 (tetraspanin 7)
- GPRASP1 (G protein-coupled receptor associated sorting protein 1)
- PCP4 (Purkinje cell protein 4)
- ITGA4 (integrin subunit alpha 4)
- WASHC4 (WASH complex subunit 4)
- TNFSF10 (TNF superfamily member 10)
- ACP3 (acid phosphatase 3)
- PLCB1 (phospholipase C beta 1)
- MME (membrane metalloendopeptidase)
- LRP2 (LDL receptor related protein 2)
- H2AZ2 (H2A.Z variant histone 2)
- RNH1 (ribonuclease/angiogenin inhibitor 1)
- ZFP36 (ZFP36 zinc finger CCCH-type)
- TNFRSF11B (TNF receptor superfamily member 11b)
- PECAM1 (platelet and endothelial cell adhesion molecule 1)
- TRD (T cell receptor delta locus)
- ARHGDIB (Rho GDP dissociation inhibitor beta)
- TBC1D9 (TBC1 domain family member 9)
- FHOD3 (formin homology 2 domain containing 3)
- HSD17B6 (hydroxysteroid 17-beta dehydrogenase 6)
- SHB (SH2 domain containing adaptor protein B)
- HHEX (hematopoietically expressed homeobox)
- CXCR4 (C-X-C motif chemokine receptor 4)
- NEB (nebulin)
- FGL2 (fibrinogen like 2)
- PRAME (PRAME nuclear receptor transcriptional regulator)
- HLA-DQA1 (major histocompatibility complex, class II, DQ alpha 1)
- ITGA6 (integrin subunit alpha 6)
- PXN (paxillin)
- UBE2L6 (ubiquitin conjugating enzyme E2 L6)
- SERINC5 (serine incorporator 5)
- SOCS2 (suppressor of cytokine signaling 2)
- KDR (kinase insert domain receptor)
- ZNF274 (zinc finger protein 274)
- FAM13A (family with sequence similarity 13 member A)
- KRT13 (keratin 13)
- CD24 (CD24 molecule)
- COL4A5 (collagen type IV alpha 5 chain)
- NCAM1 (neural cell adhesion molecule 1)
- NRP1 (neuropilin 1)
- FLT1 (fms related receptor tyrosine kinase 1)
- ITGAM (integrin subunit alpha M)
- DENND1B (DENN domain containing 1B)
- PLP2 (proteolipid protein 2)
- PRPF40A (pre-mRNA processing factor 40A)
- DHRS3 (dehydrogenase/reductase 3)
- FZD1 (frizzled class receptor 1)
- CDH3 (cadherin 3)
- PYCARD (PYD and CARD domain containing)
- ALDH1A2 (aldehyde dehydrogenase 1 family member A2)
- CDH6 (cadherin 6)
- ADAM10 (ADAM metallopeptidase domain 10)
- H1-2 (H1.2 linker histone, cluster member)
- GABRE (gamma-aminobutyric acid type A receptor subunit epsilon)
- YBX3 (Y-box binding protein 3)
- STC1 (stanniocalcin 1)
- RAB27A (RAB27A, member RAS oncogene family)
- CASP10 (caspase 10)
- OLFML2A (olfactomedin like 2A)
- PPP1R13B (protein phosphatase 1 regulatory subunit 13B)
- SLC2A5 (solute carrier family 2 member 5)
- KRT15 (keratin 15)
- ZFPM2 (zinc finger protein, FOG family member 2)
- NIBAN1 (niban apoptosis regulator 1)
- RGCC (regulator of cell cycle)
- NOL3 (nucleolar protein 3)
- SHC1 (SHC adaptor protein 1)
- PIEZO1 (piezo type mechanosensitive ion channel component 1 (Er blood group))
- NT5E (5'-nucleotidase ecto)
- DIPK1A (divergent protein kinase domain 1A)
- CXCL11 (C-X-C motif chemokine ligand 11)
- MEF2C (myocyte enhancer factor 2C)
- AQP3 (aquaporin 3 (Gill blood group))
- SCD5 (stearoyl-CoA desaturase 5)
- PLPP3 (phospholipid phosphatase 3)
- CYBB (cytochrome b-245 beta chain)
- TACSTD2 (tumor associated calcium signal transducer 2)
- QPCT (glutaminyl-peptide cyclotransferase)
- NOX4 (NADPH oxidase 4)
- A2M (alpha-2-macroglobulin)
- RTN1 (reticulon 1)
- FILIP1L (filamin A interacting protein 1 like)
- TGM2 (transglutaminase 2)
- JUP (junction plakoglobin)
- CD55 (CD55 molecule (Cromer blood group))
- CDC42EP3 (CDC42 effector protein 3)
- LPAR6 (lysophosphatidic acid receptor 6)
- CSTA (cystatin A)
- ADGRF5 (adhesion G protein-coupled receptor F5)
- LYN (LYN proto-oncogene, Src family tyrosine kinase)
- CD44 (CD44 molecule (IN blood group))
- PTPRK (protein tyrosine phosphatase receptor type K)
- CD74 (CD74 molecule)

Decreased expression (88):
RPL37A, F3, RCN1, COMP, PTGDS, TNFRSF10B, UAP1, SRC, LANCL1, FST, GPX2, PRKCZ, PFKL, TPSB2, MAP4K4, RPS11, GMDS, MT1F, SCYL3, TSKU, GSTT1, RPS27L, TWIST1, CXCL3, GALNT1,
GOLGA7, TSPAN13, RCN2, LYRM1, NPRL2, CYFIP2, SFN, SUV39H1, PDLIM1, SKP1, CXCL14, YTHDF1, PRSS3, MT1E, CDCA4, TSPAN3, FEZ2, PPIF, SET, PPA1, RAC1, TPBG, ENC1, SELENOP, ALDH18A1,
TPSAB1, MRFAP1L1, RPL38, PCDH9, PRDX2, TSPAN8, SPINK1, RCN3, ALCAM, CCND1, METRN, ASAH1, FBXL12, LYPLA1, JARID2, CDKN2A, CST3, PCOLCE, EIF5A, FSTL1, CDKN1B, LTBP1, FABP5, GCH1, RPL27A,
ADIRF, PON2, ATP2B1, QDPR, PLPBP, BST2, MT1X, HACD2, ARL6IP1, B4GALT1, MGLL, TMEM14A, MT1H

Set: BRD-K61220632_LEOIDIN DIMETHYL ETHER_VCAP_24.0_h_10.0_um
